Set: chlorpromazine-5074
Species: Homo sapiens
Database: Enrichr library Old CMAP
Set type: genes differentially expressed after treatment with a drug or compound
Resource: http://www.broadinstitute.org/cmap/

Up-regulated or higher (100):
AADAC, AMIGO2, APOC1, ASNS, ATF3, BIRC3, BLZF1, C1orf116, CACNA1A, CALB1, CBS, CCNG2, CCNO, CDC14A, CEBPB, CGA, CHAC1, CLCN6, CLDN1, CREBZF, CSGALNACT1, CTH, CXCL8, DCTN1, DDIT3,
DDIT4, DDN, DENND3, DGKA, DNAJB9, DUSP5, FGB, FGF2, FGF22, GFER, GPRC5A, HDAC9, HERPUD1, HIVEP1, HYOU1, ICAM1, ICOSLG, IL1R2, IL24, IL6, INHBA, KIAA0319L, KIF1A, KIF25-AS1, KLF3,
KLF4, KLHL4, LOC399491, MMP13, MTRF1L, NEBL, NF1, NFATC1, NIBAN1, NIPAL2, NPPA, NUPR1, ONECUT2, PDGFA, PER1, PID1, PIGQ, PPIL2, PPP1R15A, PSMD5, PTGS2, PTPRH, PTPRR, PTX3, RALGDS,
RAP2B, RASAL2, RGS4, RNASE4, SAMD4A, SDF2L1, SLC15A1, SLC1A4, SLC3A2, SLC5A2, SLC7A11, SQSTM1, ST7L, STARD5, STC2, SYT1, TET3, TGFB2, THBS3, TNFAIP3, TRIB3, UBA7, WIPI1, ZNF165, ZNF710

Down-regulated or lower (100):
- ABCA3 (ATP binding cassette subfamily A member 3)
- ARHGAP24 (Rho GTPase activating protein 24)
- ARHGEF10L (Rho guanine nucleotide exchange factor 10 like)
- BTF3P11 (basic transcription factor 3 pseudogene 11)
- CD79B (CD79b molecule)
- CDH7 (cadherin 7)
- CDK3 (cyclin dependent kinase 3)
- CDKN2AIP (CDKN2A interacting protein)
- CENPO (centromere protein O)
- CHMP6 (charged multivesicular body protein 6)
- CHRNB1 (cholinergic receptor nicotinic beta 1 subunit)
- CHST10 (carbohydrate sulfotransferase 10)
- CLDN11 (claudin 11)
- CLIC3 (CLIC family member 3)
- CMKLR2 (chemerin chemokine-like receptor 2)
- CNN1 (calponin 1)
- CPPED1 (calcineurin like phosphoesterase domain containing 1)
- CSRNP3 (cysteine and serine rich nuclear protein 3)
- CYP39A1 (cytochrome P450 family 39 subfamily A member 1)
- CYP7B1 (cytochrome P450 family 7 subfamily B member 1)
- DEPTOR (DEP domain containing MTOR interacting protein)
- DIXDC1 (DIX domain containing 1)
- DNA2 (DNA replication helicase/nuclease 2)
- DPF3 (double PHD fingers 3)
- EDAR (ectodysplasin A receptor)
- EFNA3 (ephrin A3)
- ERAP2 (endoplasmic reticulum aminopeptidase 2)
- ERCC2 (ERCC excision repair 2, TFIIH core complex helicase subunit)
- EXO1 (exonuclease 1)
- FGF23 (fibroblast growth factor 23)
- GLDC (glycine decarboxylase)
- GNA14 (G protein subunit alpha 14)
- GPC3 (glypican 3)
- GTF2A1 (general transcription factor IIA subunit 1)
- GUSBP3 (GUSB pseudogene 3)
- H1-3 (H1.3 linker histone, cluster member)
- H2AC11 (H2A clustered histone 11)
- H2BC15 (H2B clustered histone 15)
- H2BC21 (H2B clustered histone 21)
- H4C3 (H4 clustered histone 3)
- HOOK1 (hook microtubule tethering protein 1)
- HOXA1 (homeobox A1)
- HOXA4 (homeobox A4)
- HOXB13 (homeobox B13)
- IL17RA (interleukin 17 receptor A)
- IL22 (interleukin 22)
- INPP5B (inositol polyphosphate-5-phosphatase B)
- KCNJ8 (potassium inwardly rectifying channel subfamily J member 8)
- KLHL36 (kelch like family member 36)
- LATS1 (large tumor suppressor kinase 1)
- LOC100287590
- LOC100288413
- LOC730101 (uncharacterized LOC730101)
- LOC80054
- LRRC37A4P (leucine rich repeat containing 37 member A4, pseudogene)
- LY6G5C (lymphocyte antigen 6 family member G5C)
- MGC12488
- MICALL2 (MICAL like 2)
- MRM1 (mitochondrial rRNA methyltransferase 1)
- MX1 (MX dynamin like GTPase 1)
- NOL12 (nucleolar protein 12)
- NOTCH1 (notch receptor 1)
- NPY1R (neuropeptide Y receptor Y1)
- NTSR1 (neurotensin receptor 1)
- OLFML2A (olfactomedin like 2A)
- PALMD (palmdelphin)
- PHEX (phosphate regulating endopeptidase X-linked)
- PLA2G15 (phospholipase A2 group XV)
- PRKCE (protein kinase C epsilon)
- PRR15L (proline rich 15 like)
- QSER1 (glutamine and serine rich 1)
- RAB3A (RAB3A, member RAS oncogene family)
- RCC1L (RCC1 like)
- RIBC2 (RIB43A domain with coiled-coils 2)
- RIN1 (Ras and Rab interactor 1)
- RNF19A (ring finger protein 19A, RBR E3 ubiquitin protein ligase)
- SAMD9 (sterile alpha motif domain containing 9)
- SCIN (scinderin)
- SCN8A (sodium voltage-gated channel alpha subunit 8)
- SGK2 (serum/glucocorticoid regulated kinase 2)
- SLC12A9 (solute carrier family 12 member 9)
- SMA4
- SMARCD3 (SWI/SNF related BAF chromatin remodeling complex subunit D3)
- SNAPC2 (small nuclear RNA activating complex polypeptide 2)
- SNHG3 (small nucleolar RNA host gene 3)
- SOD3 (superoxide dismutase 3)
- SPEG (striated muscle enriched protein kinase)
- THAP10 (THAP domain containing 10)
- TNK1 (tyrosine kinase non receptor 1)
- TRAPPC14 (trafficking protein particle complex subunit 14)
- TRIM66 (tripartite motif containing 66)
- TRIM9 (tripartite motif containing 9)
- UNC119 (unc-119 lipid binding chaperone)
- USP5 (ubiquitin specific peptidase 5)
- WDR76 (WD repeat domain 76)
- ZFP30 (ZFP30 zinc finger protein)
- ZNF137P (zinc finger protein 137, pseudogene)
- ZNF574 (zinc finger protein 574)
- ZNF606 (zinc finger protein 606)
- ZNF639 (zinc finger protein 639)
